CPC014 A375 6H-s1173-10.0
Homo sapiens, Enrichr library LINCS L1000 Chem Pert

Set type: genes differentially expressed after treatment with a drug or compound
Resource: https://clue.io/

Up-regulated or higher (12):
- ADH5 (alcohol dehydrogenase 5 (class III), chi polypeptide)
- AGPAT2 (1-acylglycerol-3-phosphate O-acyltransferase 2)
- ATAD2 (ATPase family AAA domain containing 2)
- C2CD5 (C2 calcium dependent domain containing 5)
- CASP10 (caspase 10)
- HSD17B11 (hydroxysteroid 17-beta dehydrogenase 11)
- KRT12 (keratin 12)
- NPM1 (nucleophosmin 1)
- PPARG (peroxisome proliferator activated receptor gamma)
- PTK2B (protein tyrosine kinase 2 beta)
- TMED10 (transmembrane p24 trafficking protein 10)
- XPNPEP2 (X-prolyl aminopeptidase 2)

Down-regulated or lower (3):
- CYLD (CYLD lysine 63 deubiquitinase)
- GABRR2 (gamma-aminobutyric acid type A receptor subunit rho2)
- GATA3 (GATA binding protein 3)
